Gene set: MGS1332 Murine male age10to12w gastroc v adipose GSE9954
Species: Mus musculus
Database: Enrichr library SysMyo Muscle Gene Sets
Study: GSE9954
Set type: genes differentially expressed in disease samples or models against controls
Resource: http://sys-myo.rhcloud.com/

Down-regulated or lower (105):
- Heph (hephaestin)
- Tshr (thyroid stimulating hormone receptor)
- Slc1a5 (solute carrier family 1 (neutral amino acid transporter), member 5)
- Npdc1 (neural proliferation, differentiation and control 1)
- Eeig2 (EEIG family member 2)
- Cd302 (CD302 antigen)
- Cdkn2c (cyclin dependent kinase inhibitor 2C)
- Ppm1m (protein phosphatase 1M)
- Hsd11b1 (hydroxysteroid 11-beta dehydrogenase 1)
- Lrg1 (leucine-rich alpha-2-glycoprotein 1)
- Gpat3 (glycerol-3-phosphate acyltransferase 3)
- Upk1b (uroplakin 1B)
- Agt (angiotensinogen)
- Taldo1 (transaldolase 1)
- Ifnar2 (interferon (alpha and beta) receptor 2)
- Aldh1a7 (aldehyde dehydrogenase family 1, subfamily A7)
- Sncg (synuclein, gamma)
- Ehd1 (EH-domain containing 1)
- Sh3glb2 (SH3-domain GRB2-like endophilin B2)
- L3hypdh (L-3-hydroxyproline dehydratase (trans-))
- Nadk (NAD kinase)
- Glb1 (galactosidase, beta 1)
- Scn7a (sodium channel, voltage-gated, type VII, alpha)
- Cebpa (CCAAT/enhancer binding protein alpha)
- Lipe (lipase E, hormone sensitive type)
- Pparg (peroxisome proliferator activated receptor gamma)
- Adig (adipogenin)
- Enpp2 (ectonucleotide pyrophosphatase/phosphodiesterase 2)
- Dmrt2 (doublesex and mab-3 related transcription factor 2)
- Acaa1b (acetyl-Coenzyme A acyltransferase 1B)
- Ucp2 (uncoupling protein 2 (mitochondrial, proton carrier))
- Akr1c13 (aldo-keto reductase family 1, member C13)
- Osr1 (odd-skipped related transcription factor 1)
- Glb1l2 (galactosidase, beta 1-like 2)
- Pon3 (paraoxonase 3)
- Mgst2 (microsomal glutathione S-transferase 2)
- Fads3 (fatty acid desaturase 3)
- G6pdx (glucose-6-phosphate dehydrogenase X-linked)
- Alcam (activated leukocyte cell adhesion molecule)
- Aoc3 (amine oxidase, copper containing 3)
- Csad (cysteine sulfinic acid decarboxylase)
- Ctdspl (CTD small phosphatase like)
- Slpi (secretory leukocyte peptidase inhibitor)
- Galm (galactose mutarotase)
- Clmb (calcimembrin)
- Idh1 (isocitrate dehydrogenase 1 (NADP+), soluble)
- Tspo (translocator protein)
- A530053G22Rik (RIKEN cDNA A530053G22 gene)
- Acp5 (acid phosphatase 5, tartrate resistant)
- Ifi27 (interferon, alpha-inducible protein 27)
- Mogat1 (monoacylglycerol O-acyltransferase 1)
- Rbm47 (RNA binding motif protein 47)
- Fcor (Foxo1 corepressor)
- Spg21 (SPG21, maspardin)
- Arxes1 (adipocyte-related X-chromosome expressed sequence 1)
- Ppp2r1b (protein phosphatase 2, regulatory subunit A, beta)
- Hacd2 (3-hydroxyacyl-CoA dehydratase 2)
- Rarres2 (retinoic acid receptor responder (tazarotene induced) 2)
- Pcx (pyruvate carboxylase)
- Pde3b (phosphodiesterase 3B, cGMP-inhibited)
- Fmo1 (flavin containing monooxygenase 1)
- Cox8a (cytochrome c oxidase subunit 8A)
- Tmem45b (transmembrane protein 45b)
- Dbi (diazepam binding inhibitor)
- Asns (asparagine synthetase)
- Mgll (monoglyceride lipase)
- Slc18b1 (solute carrier family 18, subfamily B, member 1)
- Pgd (phosphogluconate dehydrogenase)
- Rab34 (RAB34, member RAS oncogene family)
- Coro1b (coronin, actin binding protein 1B)
- Slc24a3 (solute carrier family 24 (sodium/potassium/calcium exchanger), member 3)
- Npr3 (natriuretic peptide receptor 3)
- Sucnr1 (succinate receptor 1)
- Gstz1 (glutathione transferase zeta 1 (maleylacetoacetate isomerase))
- Idh3b (isocitrate dehydrogenase 3 (NAD+) beta)
- Pygb (brain glycogen phosphorylase)
- Sult1e1 (sulfotransferase family 1E, member 1)
- Tmem176b (transmembrane protein 176B)
- Lep (leptin)
- Apcdd1 (adenomatosis polyposis coli down-regulated 1)
- Selenbp1 (selenium binding protein 1)
- Cox6a1 (cytochrome c oxidase subunit 6A1)
- Pygl (liver glycogen phosphorylase)
- Cav2 (caveolin 2)
- Iah1 (isoamyl acetate-hydrolyzing esterase 1 homolog)
- Upk3b (uroplakin 3B)
- Ormdl2 (ORM1-like 2 (S. cerevisiae))
- Apoc1 (apolipoprotein C-I)
- Gsta3 (glutathione S-transferase, alpha 3)
- Smoc1 (SPARC related modular calcium binding 1)
- Mmd (monocyte to macrophage differentiation-associated)
- Sfxn1 (sideroflexin 1)
- Slc16a7 (solute carrier family 16 (monocarboxylic acid transporters), member 7)
- Adrb3 (adrenergic receptor, beta 3)
- Casp8 (caspase 8)
- Lpgat1 (lysophosphatidylglycerol acyltransferase 1)
- C1qtnf12 (C1q and tumor necrosis factor related 12)
- Hpgd (hydroxyprostaglandin dehydrogenase 15 (NAD))
- Cers6 (ceramide synthase 6)
- Ffar4 (free fatty acid receptor 4)
- Bche (butyrylcholinesterase)
- Bscl2 (BSCL2 lipid droplet biogenesis associated, seipin)
- Cd1d1 (CD1d1 antigen)
- Gnai1 (G protein subunit alpha i1)
- Esyt1 (extended synaptotagmin-like protein 1)
